Gene set: F-1566-0341
Species: Homo sapiens
Database: Enrichr library LINCS L1000 Chem Pert Consensus Sigs
Set type: genes differentially expressed after treatment with a drug or compound
Resource: https://maayanlab.cloud/sigcom-lincs/#/Download

Up-regulated or higher (246):
ABHD3, ABHD4, ADM, AGO2, AHSA1, AIM2, AKR1B10, AKR1C1, AKR1C2, ALDH1A3, ANKRD10, ANKRD12, ANXA5, AQP9, ARC, ARHGEF2, ASNS, ATF3, ATF4, ATP6V0B, ATP6V1G1, BAG3, BCL6, BTG1, BTG3,
BZW1, C5AR1, CA2, CACYBP, CCNL1, CD163, CD55, CDKN1A, CEBPG, CEMIP, CES1, CHD7, CHI3L1, CHIC2, CHORDC1, CHST11, CKS2, COL6A2, COQ10B, COTL1, CSRP1, CTH, CTSK, CTSL, CXCL8,
DDIT3, DDIT4, DDX21, DLX2, DNAJA1, DNAJB1, DNAJB4, DNAJB6, DNAJB9, DNAJC6, DUSP2, DUSP5, DUSP6, ECM1, EGR1, EGR3, EIF2AK3, EIF2S2, EIF5, ELL2, ELOVL5, EMP1, ETS1, EZH2, FABP5,
FCER1G, FN1, FOS, FOSB, FOSL1, FOSL2, FOXD1, FTH1, FTL, G6PD, GAB2, GABPB1, GADD45A, GADD45B, GBE1, GCLM, GDF15, GEM, GGH, GLA, GLRX2, GOLT1B, GPR137B, GPRC5A, GSTO1,
HBB, HBEGF, HERPUD1, HILPDA, HK2, HLA-DQA1, HMOX1, HPSE, HSP90AA1, HSP90AB1, HSPA1A, HSPA4L, HSPA5, HSPA6, HSPA8, HSPD1, HSPE1, HSPH1, HTATIP2, IER5, IFRD1, IL6, INHBA, INSIG1, IRS2,
ISG20, ITCH, JMJD6, JUNB, KDM3A, KDM6B, KDM7A, KLF2, KLF4, KLHL21, KLK6, KPNA4, KRT6A, KYNU, LEF1, LIF, MAFB, MAFF, MAFG, MAP1LC3B, MAPK6, MCL1, ME1, MLLT11, MMP1,
MORF4L2, MSX1, MT1E, MT1F, MT1G, MT1HL1, MT1M, MT1X, MTHFD2, NAMPT, NDEL1, NKX3-1, NMB, NPC1, NPL, NQO1, NR4A1, NR4A2, NUP58, ODC1, OSER1, P4HA2, PELI1, PHGDH, PHLDA1,
PHLDA2, PIR, PLA2G2A, PLAUR, PLIN2, PMAIP1, PNP, POPDC3, PPIF, PPP1R15A, PSMD14, PTP4A1, PTX3, RAB7A, RAD23B, RELB, RGCC, RGS2, RHOB, RIOK3, RIT1, RLF, RNMT, RSRC2, RUBCNL,
S100A12, S100A9, S100P, SAT1, SCD, SEL1L3, SERPINB2, SERPINB8, SERPINH1, SGK1, SIK1, SLC19A2, SLC2A3, SLC3A2, SLC7A11, SLCO4A1, SMOX, SPAG9, SPP1, SPRR3, SPRY2, SPRY4, SQSTM1, SRPX2, STC2,
STK17A, STX3, TALDO1, TCEAL9, TGFBI, THBD, TIMP3, TPM4, TRIB1, TXN, TXNL1, TXNRD1, UAP1, UFD1, UGDH, UPP1, VEGFA, XBP1, YRDC, ZFP36, ZNF165

Down-regulated or lower (245):
ABCC3, ABHD14A, ACSF2, ACSL5, ACTA2, ACTG2, ADARB1, ADCY9, ADD3, ADO, AGBL5, AGRN, AKAP7, AMIGO2, ANXA4, AP2M1, APMAP, ARHGAP29, ARHGDIB, ARHGEF3, ARHGEF9, ARL6IP5, ASB13, ASRGL1, ATP5IF1,
AURKA, B4GAT1, BICC1, BMI1, BST2, BTBD3, BUB1, C2CD5, C3, CALD1, CCDC28B, CCDC85B, CCL5, CCNA2, CCNB2, CCNF, CD96, CDC20, CDIPT, CDKN1B, CFB, CHGB, CHRDL1, CLU, CNN1,
COA3, CP, CRIP2, CRYBG1, CTSC, CX3CL1, CX3CR1, CXADR, CXCL14, CYFIP2, DAG1, DAPK1, DCLK1, DCPH1, DDB2, DDHD2, DEPTOR, DGCR2, DGKZ, DGLUCY, DHRS1, DKK3, DLGAP5, DMD, EFR3A,
EHD3, ERBB2, ERBB3, EXOSC7, FAHD2A, FARP1, FASTKD3, FBLN1, FDXR, FGB, FHL1, FXYD2, GALNT10, GALNT11, GLT8D1, GNPTAB, GOLGA8A, GPD1L, GPM6A, GPRC5B, GPSM2, GPX3, GRB14, GUCY1A1, HLF,
HLTF, HMGN3, HMGN4, HNMT, HOPX, HOXA10, HSD17B2, IFIT1, IGSF3, IKBKE, IL27RA, IMP3, IQGAP2, IRS1, ISG15, ITGA3, JADE2, KCNJ16, KIF20A, KIF2C, KLHDC2, KRT7, LGALS3BP, LGR4, LOXL1,
LRRC17, LRRN3, LY75, MACF1, MAGED1, MAGEF1, MARCKS, MMP7, MRTFB, MST1, MXRA5, MYH11, MYLK, MYRF, NAP1L3, NCALD, NDN, NDRG3, NFIB, NHERF1, NIPSNAP1, NME3, NOTCH2, NPY1R, NR2F1,
NTS, OLFM1, OXLD1, OXTR, PBX1, PCSK1N, PCYOX1, PCYOX1L, PDGFC, PDZK1, PDZK1IP1, PEG10, PEX11B, PIK3C2B, PIK3R1, PIN1, PIP4K2B, PKP4, PLAAT3, PLAAT4, PLK1, PNMA2, PNMA8A, POSTN, PRMT2,
PROM1, PRSS23, PTGER2, PYCARD, RAB40B, RARRES1, RDH14, RECK, RHOBTB1, RPS6KA1, RRS1, SAC3D1, SALL2, SDHA, SEMA5A, SEPHS1, SFRP1, SGCE, SH3BGRL, SIRPA, SLC1A1, SLC25A12, SLC35E2B, SLC3A1, SLC4A4,
SNX1, SORL1, SOX4, SOX9, SPARC, SPINK2, SRI, ST3GAL5, STUB1, SULF1, SUV39H1, TAPBP, TBC1D2B, TFF1, TGFBR3, THAP11, THY1, TIMM9, TKTL1, TMEM43, TMPRSS3, TMT1A, TNFRSF11B, TNFSF10, TNS3,
TOP2A, TRIM14, TRIM22, TRPS1, TSPAN12, TSPYL4, TUBA1A, TWF2, TXNIP, UGT2B28, UQCR10, VNN1, VTCN1, WFDC1, ZBED5, ZDHHC11, ZFP36L2, ZMYM3, ZNF185, ZNF512B
